Gene list: CPC015 ASC 24H-geldanamycin-10.0
Species: Homo sapiens
Database: Enrichr library LINCS L1000 Chem Pert
Set type: genes differentially expressed after treatment with a drug or compound
Resource: https://clue.io/

Up-regulated or higher (116):
- DPM2 (dolichyl-phosphate mannosyltransferase subunit 2, regulatory)
- KRIT1 (KRIT1 ankyrin repeat containing)
- CPA2 (carboxypeptidase A2)
- FAM234B (family with sequence similarity 234 member B)
- BIN3-IT1 (BIN3 intronic transcript 1)
- IFT81 (intraflagellar transport 81)
- EN1 (engrailed homeobox 1)
- GPC4 (glypican 4)
- ADCYAP1 (adenylate cyclase activating polypeptide 1)
- POP4 (POP4 ribonuclease P/MRP subunit)
- TCF12 (transcription factor 12)
- KAT8 (lysine acetyltransferase 8)
- ITGB5 (integrin subunit beta 5)
- DTNA (dystrobrevin alpha)
- TCFL5 (transcription factor like 5)
- NTRK1 (neurotrophic receptor tyrosine kinase 1)
- C2CD2 (C2 calcium dependent domain containing 2)
- IFNGR1 (interferon gamma receptor 1)
- IL6ST (interleukin 6 cytokine family signal transducer)
- HK1 (hexokinase 1)
- CCND2 (cyclin D2)
- ARHGAP33 (Rho GTPase activating protein 33)
- H2AC11 (H2A clustered histone 11)
- WNT7A (Wnt family member 7A)
- AK2 (adenylate kinase 2)
- PRDM5 (PR/SET domain 5)
- LOC220594
- TNFAIP8 (TNF alpha induced protein 8)
- HAVCR1 (hepatitis A virus cellular receptor 1)
- DNAH6 (dynein axonemal heavy chain 6)
- GPER1 (G protein-coupled estrogen receptor 1)
- COX7C (cytochrome c oxidase subunit 7C)
- AGPAT1 (1-acylglycerol-3-phosphate O-acyltransferase 1)
- FUBP1 (far upstream element binding protein 1)
- TAF1A (TATA-box binding protein associated factor, RNA polymerase I subunit A)
- MYL9 (myosin light chain 9)
- BABAM2 (BRISC and BRCA1 A complex member 2)
- CFH (complement factor H)
- CTNNAL1 (catenin alpha like 1)
- COX7B (cytochrome c oxidase subunit 7B)
- NPEPL1 (aminopeptidase like 1)
- CAPN10 (calpain 10)
- IFRD1 (interferon related developmental regulator 1)
- KPNA6 (karyopherin subunit alpha 6)
- CTRL (chymotrypsin like)
- C6orf62 (chromosome 6 open reading frame 62)
- PPARD (peroxisome proliferator activated receptor delta)
- CLN5 (CLN5 lysosomal BMP synthase)
- ERG28 (ergosterol biosynthesis 28 homolog)
- SPAG7 (sperm associated antigen 7)
- SPICE1 (spindle and centriole associated protein 1)
- ARHGDIA (Rho GDP dissociation inhibitor alpha)
- SULT1E1 (sulfotransferase family 1E member 1)
- ARHGAP6 (Rho GTPase activating protein 6)
- LIN7A (lin-7 cell polarity scaffold A)
- EML3 (EMAP like 3)
- PKLR (pyruvate kinase L/R)
- REEP4 (receptor accessory protein 4)
- GCAT (glycine C-acetyltransferase)
- APBB2 (amyloid beta precursor protein binding family B member 2)
- ELF5 (E74 like ETS transcription factor 5)
- RPA1 (replication protein A1)
- KCNK1 (potassium two pore domain channel subfamily K member 1)
- F3 (coagulation factor III, tissue factor)
- ITGA2B (integrin subunit alpha 2b)
- RASL12 (RAS like family 12)
- SOX11 (SRY-box transcription factor 11)
- TCF20 (transcription factor 20)
- DPF2 (double PHD fingers 2)
- NAV2 (neuron navigator 2)
- DLGAP2 (DLG associated protein 2)
- WSB2 (WD repeat and SOCS box containing 2)
- YIF1B (Yip1 interacting factor homolog B, membrane trafficking protein)
- HSPG2 (heparan sulfate proteoglycan 2)
- IFT122 (intraflagellar transport 122)
- PYY (peptide YY)
- PRMT1 (protein arginine methyltransferase 1)
- DYSF (dysferlin)
- CCNA2 (cyclin A2)
- DICER1 (dicer 1, ribonuclease III)
- NR1H2 (nuclear receptor subfamily 1 group H member 2)
- ABCE1 (ATP binding cassette subfamily E member 1)
- FMO5 (flavin containing dimethylaniline monoxygenase 5)
- CLEC4A (C-type lectin domain family 4 member A)
- GREM1 (gremlin 1, DAN family BMP antagonist)
- SHTN1 (shootin 1)
- ANK1 (ankyrin 1)
- CEP104 (centrosomal protein 104)
- LAMP2 (lysosome associated membrane protein 2)
- MSH6 (mutS homolog 6)
- NXT1 (nuclear transport factor 2 like export factor 1)
- DTL (denticleless E3 ubiquitin protein ligase adapter)
- ARHGAP35 (Rho GTPase activating protein 35)
- IGHM (immunoglobulin heavy constant mu)
- ZNF287 (zinc finger protein 287)
- ITGB6 (integrin subunit beta 6)
- HIGD1B (HIG1 hypoxia inducible domain family member 1B)
- DST (dystonin)
- MRM1 (mitochondrial rRNA methyltransferase 1)
- ANKRD49 (ankyrin repeat domain 49)
- FAM13B (family with sequence similarity 13 member B)
- PYCR3 (pyrroline-5-carboxylate reductase 3)
- COCH (cochlin)
- ARGLU1 (arginine and glutamate rich 1)
- XBP1 (X-box binding protein 1)
- ASCC3 (activating signal cointegrator 1 complex subunit 3)
- COPS8 (COP9 signalosome subunit 8)
- EPN2 (epsin 2)
- COX7A2 (cytochrome c oxidase subunit 7A2)
- PRDX3 (peroxiredoxin 3)
- SMC1A (structural maintenance of chromosomes 1A)
- AGRN (agrin)
- HUS1 (HUS1 checkpoint clamp component)
- ZNF586 (zinc finger protein 586)
- LYRM1 (LYR motif containing 1)
- RAD50 (RAD50 double strand break repair protein)

Down-regulated or lower (101):
NOP14-AS1, HDAC6, DYNC2H1, PRKAG2, ABLIM1, CACNG4, EIF5B, GRN, ABCF3, NSD2, TENT4A, HLA-DMA, ADRB3, C14orf93, ADCY2, ARHGAP11A, ELAVL4, DYRK1B, DDX31, ESS2, ATP6V1D, ARHGAP15, GHR, BMP3, ADH5,
C1orf159, DOC2B, SLC5A6, HMGCS1, ARF1, AMACR, BID, EIF4EBP1, FGF5, ST3GAL5, TRIM13, COL18A1, FIRRM, RBM15B, ARTN, PLS1, HDGFL3, GNAT1, CHST3, SPP1, GRM7, NTRK2, RRP8, HUWE1, COASY,
IL6, DTNB, APC2, LAMA3, DLEC1, LHX1, SH3BP5, NHLRC2, AKR1C1, ARFIP1, GJB5, APOOL, PSMB1, APBB2, SDHB, CFLAR, CHRNA3, SMNDC1, DNAJC4, BCR, BFAR, APC, ANKRA2, BHLHE40, NRF1,
ARID1A, RAB27A, BGN, NPRL2, ALX3, AMDHD2, CENPS, ARL4C, CXCR5, ERAL1, AMZ2, EPHA7, CA4, C1QBP, BTC, PSMG1, CCL18, DST, CCDC144A, EPS8L2, CCHCR1, CDC20, GTF3C2, RFX5, PIK3C2B,
ASGR2
